Organism: Homo sapiens
Source: Enrichr library HDSigDB Human 2021
Set type: gene signatures collected for Huntington's disease research
Resource: https://www.hdinhd.org/

Genes (1694):
EMB, USP6NL, DNM3, SLAMF9, KAT6A, FBXO48, PCDH15, SPHKAP, AKAP9, FAM13A, EIF5A2, ENAH, CILK1, GNG12, HSDL2, PRKDC, NCF1B, DZANK1, SPOPL, CTDSPL2, KLHL4, ZNF99, LIN9, CHRM2, GAS2L3,
PPM1L, KMT5B, CPNE3, CD300C, SOS2, ETNPPL, STXBP5L, ADAMTS20, CCL23, SEMA6D, HMCN1, RDX, CNTN3, SLC6A11, POU6F2, CERT1, RAC2, MAGI3, YLPM1, ZNF329, SYTL5, KMT2A, GNAI1, ATXN3, INSYN2B,
NALCN, CARNMT1, RORB, SPATA1, ERBIN, MIER3, LRIG2, HYKK, PDE4D, SPAST, NEURL3, VCPIP1, LARP4, LILRA3, PLEKHD1, PLCL1, LRCH3, LNPK, RSRC1, AKR1E2, MGAT4A, SLITRK4, PABPC1L2B, HSPA13, ZNF136,
CSF1R, KCNJ16, RNPC3, PIK3C2G, PSD2, NCF4, ABCA5, ALKBH8, PDE1C, DMRTA1, UGT1A8, TTN, IKZF5, ELK4, SEMA5A, TMF1, DNAJC3, ZFHX4, KMT2C, VCAN, P2RY6, MBTPS2, SUCO, PRDM16-DT, UGT1A7,
TBC1D8B, MOSPD2, GRIA2, UBXN2A, USP9Y, CD300A, ZKSCAN4, PLAU, GOLM1, YY1, ZBTB20, RRM2B, PRUNE2, SLK, GXYLT1, LY86, CAMK2D, SLC26A2, AGBL3, NCKAP5, UGT1A10, DIPK2A, SYCP1, ZNF780B, ZNF266,
PTPRZ1, KLHL15, SCN7A, PDS5B, MT-ND2, WDFY2, CPLANE1, UPRT, DLG5, MYCBP2, DOP1A, POT1, POLR3F, TAOK1, RIMS2, PAN3, LTN1, SMAD9, VSIR, ITGAV, SPTY2D1, GSAP, GAL3ST4, MTSS1, RPS6KA6,
WARS2, IREB2, MTA3, GSPT1, TRPM8, RIF1, PLEKHA1, ZNF287, MAN2A1, ASXL3, KCTD12, DDHD1, SYNE2, RGS17, DNAH12, RORA, HAVCR2, ALG10B, ZC3H12B, KIF5B, PRKX, SAMD5, REV3L, INTS6, SERTM2,
IFIT2, USP24, VWA5B1, ZNF726, DSC3, MAP3K19, LMBRD2, CFH, GOLIM4, UHMK1, RFX7, UNC80, SNRNP48, SLC36A4, KBTBD8, MPEG1, PTBP3, TET1, CASK, CCL28, CLEC4A, CCDC15, MANEA, TASOR2, GRM5,
CSGALNACT2, CLCN5, YTHDC2, TASOR, HCFC2, MTURN, GABRB1, RAB39B, LHX1, EIF2AK2, NDST4, UBR3, NEK1, RABGAP1L, CSRNP3, MINAR1, SNTG1, SLC2A5, LRRC7, CTSC, XPR1, ZNF280C, SHISAL1, SLC17A6, SLC5A3,
UNC5C, IL36R, BACH1, ZYG11B, TMEM178B, ARHGAP5, XPO1, FYB1, ACER3, SHOC2, NHS, KCNQ3, SHTN1, CNOT6, TRAPPC8, EYA4, EPB41L4B, VPS13B, DNAI4, ZMYM4, DNAJB14, LHFPL2, PI15, CDC14B, OCRL,
CCR5, MYO6, ZMYM6, KRIT1, ANO5, APPBP2, UTP14A, ASAH2, ALOX5AP, NECAB1, CDH6, TIA1, CMC4, ERBB4, RC3H1, DENND4C, FANCM, FREM3, SLC35D4, MRC1, GALNT1, AVL9, ZNF117, TBC1D1, FMN1,
HOOK1, NLRP1, RHOBTB3, MDM4, CEP135, ZNF397, PRKG2, HACD4, GABRG1, STON2, ANKRD26, C1QC, TTPA, ZNF780A, ITGAM, SLC4A8, SLC11A1, QKI, STOX2, ATP7A, RANBP3L, PARVB, HUS1, RASSF8, TGS1,
EDIL3, ABCA8, ALG10, PCDH10, IL7R, ZFHX3, GDF11, FNIP1, CLEC5A, ZNF148, GLDN, L2HGDH, DCLRE1C, NRXN3, LRRC9, SESTD1, NAMPT, MIER1, FEM1C, TMEM106B, CBX5, RANBP2, ZNF483, HHIP, GCNT1,
TMX3, TCP11L1, PON3, RBM15, TANC2, RUBCNL, PTPRC, TMOD2, IRF5, RAPH1, RAPGEF6, NPAT, THEMIS2, TIFAB, KMT2E, GCFC2, ARHGAP9, RIC1, TRDMT1, VAMP1, SIGLEC5, TRPM3, GRIN2B, DMD, CCDC88B,
B3GNT5, CRIM1, RSPH4A, DDX6, TLR7, APC, CDC73, CREB1, IL16, DCAF17, SHC4, STAG1, BIRC8, ADGRL3, HK3, CPSF6, TENM2, USP25, FCHO2, SRSF10, SPAG9, RP2, BBX, CEP97, LPGAT1,
KCNK6, PIK3R1, CSDE1, PTCHD1, ECPAS, IKZF2, LAIR1, CEP170, ARL13B, ZNF281, CMTM7, IL1RAPL1, KDM6A, FRMPD3, SPAG1, MS4A6A, ITGB8, FERMT3, PPARGC1A, UEVLD, CNTNAP5, SAMD4A, ADAM22, TM6SF1, ZNF536,
UNC93B1, NSD1, CCL15, RAB8B, CMKLR1, KDM5C, MFAP3L, NSD2, PLEKHG1, ABCA6, STAM, PPFIBP1, PTGS1, BRWD3, ZNF716, KIF21A, KCND3, NPAS3, FLRT2, KCNJ10, IL10RA, CDK13, KBTBD7, JMY, KIF24,
KAT6B, AR, SYCP3, SOCS4, BCAT1, TM9SF3, GGPS1, ATAD2B, ZIC1, DGKK, ARL11, CDH19, KANSL1L, ZFYVE16, NCOA7, GPR50, LGR4, NFAT5, RAB3C, BDP1, REEP3, ADORA3, KIF16B, THSD7A, ZNF208,
DSCAM, KCNA3, TENM1, FAT3, KNDC1, ZFX, NR2F1, RASA4, DSE, TLR4, SASH3, ACAP2, ZNF558, FRMPD4, FGD4, PDGFRA, WDR44, SH3BGRL, LAIR2, ZFC3H1, COBLL1, DDX3Y, ZNF562, ATP11C, SLC25A36,
SLC1A2, ABCB7, AHCYL2, FBXO30, KRAS, AGPS, ZNF718, MTCL3, STAG2, LNPEP, GMFG, ANKRD10, SIGLEC6, HEPH, SETBP1, CCNE2, ARFGEF3, ELFN1, HGF, PLCG2, FNDC3A, UGGT2, SRRM1, VLDLR, CCDC71L,
LHX9, FGD2, FYCO1, RASSF9, EVI5, FAM149A, CFAP44, CFLAR, NLGN1, NKAIN3, TLR3, IGSF6, P3H2, ANK3, BMF, PRPS2, ANKRD17, ONECUT2, EDNRB, STARD9, PIKFYVE, FAM91A1, CWF19L2, TMEM245, CHD1,
CHD9, SAMD8, DUSP11, CCBE1, RUFY2, STXBP6, PIAS1, DNAJC13, QSER1, COL19A1, TNKS, RAP1A, BMPR1A, LRCH1, TNPO1, TRAM1, CTTNBP2NL, ATP13A4, ASXL2, USP53, ABHD18, SEC24A, USP9X, PRKAR2A, PLN,
PAG1, PHF20, SCAI, DOK6, HINT3, ARHGAP24, PCDHGA11, WSB1, GAD2, TREM2, SCN9A, ZBTB11, CD74, NTN1, NPSR1, NEDD1, SP3, RAB39A, ZFP91, KCTD9, MAML2, RYR2, ATXN7, CLEC4C, MBNL2,
SLC44A5, CCDC50, SNX13, LILRB1, ARHGEF26, PCDH11X, CCKAR, CD37, IRAG2, SASS6, NUSAP1, CFL2, ZDHHC17, IDS, ETNK1, MBLAC2, MYO1F, SYNM, PCDH7, ANK2, ZKSCAN1, MBNL1, PRP4K, DENND5B, ZNF106,
CX3CR1, SPI1, EPHA3, FAM169A, AGL, PTBP2, BTK, UGT1A9, SELENOP, NRP2, TENT5C, CDK14, TTLL7, RELCH, APBA1, ITGA1, GALNT7, EIF1AY, SLC16A7, CHPT1, JAM2, FCGR2C, HECTD2, B4GALT6, TRIM23,
GULP1, IGF1, MED13, SLC1A3, LRRTM2, SALL1, DOCK2, GCLM, SELENOT, PIK3CG, FIGN, FCER1G, BMP2K, NBEA, ZBTB33, CD86, USP6, UBA6, PHKB, KRCC1, SLIT1, PCDH17, MTTP, SOX6, ACBD3,
PCDH18, TYROBP, PRKAA1, STEAP2, FZD3, GMPS, C1QA, PDE3A, CHM, NKAP, IFT80, KDM5A, LIN7A, KANTR, ZNF490, ELF4, SIGLEC14, TNFAIP8, ANKIB1, ZNF800, SETD7, EXPH5, MTCL2, RPL26, HELZ,
CD14, BRWD1, UBR1, STK32B, GCNT4, WRN, MLXIPL, SLIT2, AGFG1, PREX2, FAM120C, TEAD1, ALMS1, SLC35A3, SOX1-OT, KIAA1958, PDGFD, DMXL1, TMEM229A, MIMS1, SOCS6, NYAP2, SBF2, GPR137C, SNX18,
NPHP3, TMEM132C, ITGA4, ELF1, SCML2, DENND1B, INPP5D, MOB3B, RCOR3, ZNF600, FAM76B, KCNK10, RAB9B, VAV1, TMEM47, LRRC58, RSBN1, MARS2, ADAM10, ILDR2, CDC14A, ITPR2, ZNF654, HECA, MDN1,
USF3, SLC4A10, ARHGAP11A, FCGR2A, WAPL, PAQR3, PYCARD, GRIA4, PROS1, PM20D1, PRKAA2, UVSSA, PTPRG, TMEM100, SLC15A2, NCF1C, CTSS, PDLIM5, ERICH3, CADM2, SYT14, STEEP1, ELAC1, GALNT13, SRSF1,
ADARB2, IL1RAP, PTPRD, SLF2, CCDC186, CMTM4, NR3C1, CGGBP1, ZNF382, FOXN3, WIPF1, ESRRG, SCN3A, ARMH4, CREBZF, TRIP11, CECR2, NOPCHAP1, IGSF1, SLC5A7, NUDT12, SLITRK6, MDGA2, YES1, ADAM12,
SNAP23, CSNK1G3, ABHD17B, TAFA2, RASA2, SIX4, EPM2AIP1, SHPRH, NRIP3, ARHGAP6, PCDH9, FMNL2, CC2D2A, SIAH3, ZC3H12C, SLC16A14, EPB41L2, APBB1IP, SON, KDM7A, GPRIN2, PURA, MT-ATP8, NEGR1, FAR1,
ARID4B, ZNF597, TMC7, SMG1, LYPLA1, ARL5A, SLC38A1, AKAP11, ELAPOR2, ZNF770, SLC9A7, ZDHHC20, UBN2, HEXB, ZDHHC15, ANKHD1, MSI2, CEP162, CCNT1, JMJD1C, SCYL2, KCNT2, CYTH4, EIF1AX, PPM1K,
YOD1, EDEM3, SVIP, LINGO2, ZNF732, SAMD12, KCNJ5, USP32, NOVA1, SNTB1, PLAG1, BPTF, CA8, NEBL, CCNT2, VEZF1, PATJ, TJP1, ROBO1, DRC8, PURB, ERAP1, PRKCA, GDAP1, ICE2,
KCNB2, SLC6A15, TOGARAM1, WDFY4, AKAP13, NIPBL, PEG3, PGAP1, RAB27B, MEG8, ZNF107, TMEM119, LCP1, MOB1B, AMER2, LCORL, PRKG1, MYT1, COL15A1, TNFRSF13B, NFAM1, USP29, LILRB5, USP8, GNAQ,
NAP1L3, PHLDB2, FRMD4A, AGO3, ZNF728, GPR183, HDX, GRPR, ADGRV1, CNTN1, N4BP2L2, RC3H2, CDH12, TLR9, LSAMP, IL21R, PPP1R3B, VPS13C, MTM1, KLF12, MAN1A1, ZNF841, GPR17, LRP1B, ABCA1,
LILRA4, SYT4, ATE1, DCP2, ADGRE1, ESRRB, ADAMTS6, AP4E1, TGFB1, PABIR2, IDE, RFX3, FCGR1A, SLC15A3, PHF6, CSF2RB, CXXC4, CHN2, ZNF878, HLA-DQA1, ATAD1, DYNC2H1, LANCL3, CD164, LRCH2,
HIPK3, DOCK7, LUC7L2, RANBP6, LRGUK, CLOCK, FCGR2B, PRKD3, MT-ND5, SLC29A3, ZNF608, HLA-DQA2, ZNF275, RAB11FIP2, SAMSN1, CCDC141, ZBTB44, FAM13B, COMMD3-BMI1, IWS1, BTAF1, RASAL3, ARL5B, SGCD, LAG3,
DZIP3, AMOTL1, PPP1R18, VPS13A, CARD9, C1GALT1, TRAF3IP3, TNFRSF8, SUSD3, BTBD7, TCEANC, HOOK3, ABI3, ANKRD44, ZKSCAN8, RASGRP3, TMTC2, DPYD, SEMA3C, GRAMD2B, HCLS1, SAMTOR, PYGO1, XK, TNRC6A,
TIPE2, PWWP3B, MSL2, RASSF4, ITPRIPL2, TNFRSF1B, CERK, TRPS1, KITLG, NCAPD3, DMXL2, RHOH, IRS1, ACADSB, PSD3, CHIC1, MOB1A, ZNF451, KCTD16, DPF3, ANKRD28, PIK3AP1, HECW1, CD48, C1QB,
FPGT, TRIP12, ZNF518B, HAPLN1, SDHAF3, THOC2, TCF12, DIS3, LUZP2, BTBD3, RSBN1L, SLFN13, EBF3, CD300LD, ZNF326, ETV1, G2E3, FES, MAP2, CDC14C, NOC3L, DNAH6, SLCO2B1, RASA4B, SHANK1,
REL, ZNF708, KDM5D, RO60, GALNT2, TRH, SLC7A11, PLXNA4, MINDY2, SPAG17, IQSEC3, GRIN3A, CREBRF, HLA-DOB, GNA15, ARHGEF6, EP300, VIPR2, MEGF9, ABCC3, SYK, ST8SIA1, SLC4A4, NAALADL2, PIK3C2A,
NUP160, USP37, NKTR, STXBP5, CD2AP, SHH, GABRG3, RBM41, SMIM17, HDAC9, PLEK, NAV3, NEK7, PLD1, SLC38A9, FCGR1BP, ZNF318, CALD1, LPP, MGA, USP40, RALGAPA1, LILRA1, NEFH, ZKSCAN3,
SLC8A1, DGKH, MYO7A, RAB3IL1, KANK1, CCDC82, ZNF90, BIRC6, EIF5, RB1, COL11A1, TAF1, SYNCRIP, ARMCX4, ZDBF2, ARAP2, MCF2, SEMA3D, NEU4, MYNN, DNM2, ARHGAP30, MR1, CSTF2, PHTF2,
ZNF91, FAM199X, NR2F2, NCAM2, PCDH20, ZNF618, INTS2, CNTNAP3B, DCHS2, TULP4, EML6, GALC, LIN28B, TICAM2, RPL26L1, TP53INP1, LHFPL3, PRR14L, ANKRD34C, UBE3A, MTSS2, PLCXD2, MALT1, WNK3, NGFR,
ELAVL2, GCA, TMEM255A, RLIM, CUL4B, ZBTB37, CALCRL, ST8SIA6, SSH2, ACAN, DBT, BMPR1B, SPPL2A, DAAM1, RNF217, CBFB, GRIP1, PTPN6, GJC3, TMTC3, ALPK1, ZNF493, CD33, HIPK2, YTHDF3,
BPNT2, REST, FUBP1, ROCK1, DCC, WNT5A, SH3GLB1, UTY, NUFIP2, TRPM7, MAP3K1, XKR4, HSPA4L, ADGRG2, PDS5A, CPEB4, LACTB2, XYLT1, TRAF3, TMEM65, STX17, LILRA6, PRRX1, BAZ2B, RUNX1T1,
KCNMA1, MYO5A, PARP8, SLC30A7, TMEM170B, KLHL7, OGT, TBC1D32, SEPSECS, P2RY1, PIGN, KCNG4, CEP68, P2RY12, RSF1, MTCP1, RAB37, MPDZ, ACBD5, GPR34, MAP1B, TLR2, TTC28, PLCB4, ACSL4,
METTL4, UGT1A6, SLFN11, STK10, GABRB2, RPS6KA1, CRB1, ZBTB38, MLPH, PDZD8, PALM2AKAP2, CHD2, KCNN3, ZNRF2, ZC3H6, PROX1, PHC3, ARSK, UBR5, AFF2, CCDC85A, TAF2, DNAH5, DPP10, ARHGAP12,
PHLPP2, FAM135A, PRIMPOL, CPEB3, ZNF880, ZNF557, RPGRIP1L, CRACD, SAV1, HCN4, NF1, UTP14C, SFMBT2, ZBTB1, CDC37L1, DDX3X, XRN1, PITPNM3, LIN54, OLFML3, KIAA1328, PLAGL1, ZEB2, HPGDS, LCOR,
GUCY1A2, STRN3, FCHSD2, ST18, AKAP6, ARHGAP42, MCC, MAN1A2, SEMA6A, CHMP1B2P, PRPF40A, ST8SIA4, SOWAHC, DCX, LACC1, PUM2, PHACTR2, CNTNAP2, LYSMD3, AGT, SYNJ1, ABHD3, MT-ND4L, PLCH1, LAT2,
FAM135B, NADK2, PBRM1, CHMP1B, HOMER2, ZRANB2, ANKFN1, PKN2, STYX, TTC39B, COL27A1, ADAMTS15, OR2Y1, CLMN, SUSD5, PIK3R3, SECISBP2L, NVL, DNAH7, ZNF354C, GUCY2F, TRPC5, GABPA, POU2F1, SOX4,
PHF10, CADPS, BRAF, UBXN7, OTUD4, PGGT1B, GPR101, FMR1, B3GALT1, NYNRIN, CAV2, OLFM3, ZFR, TRIM67, CXADR, ISOC1, NQO2, NAB1, EPS8, ZBTB41, NAIP, BRI3BP, CNTNAP3, BRD10, GABRA1,
ULK2, HK2, MAP3K2, MCTP2, SIKE1, PTCHD4, ZSCAN29, ATM, LILRB2, PRRG1, CD53, MED12L, SPARC, ITCH, CDC42BPA, SH3D19, SP110, WAS, NBEAL1, ALG6, TGFBR1, CDH7, MKLN1, RNASE4, GREB1L,
XIAP, ZNF292, REPS2, MID2, SLC4A7, EFNA5, LRRC25, NCOR1, PTPRT, ZNF462, TSHZ2, GLP1R, UBAP1L, SACM1L, TMEM273, MT-ND4, SLAIN2, VASH2, TRIL, INO80D, RICTOR, ABHD13, EGFR, TBC1D12, PPP2R5E,
ATRX, MAF, UGT8, GLRA1, SCN2A, ATAD5, PRRC2C, ZNF333, ALOX5, MYSM1, ZNF561, ARID2, IGDCC4, CEP85L, EIF3J, GFPT1, DOCK10, CKLF, AP5M1, SIPA1L2, HCK, CD300LF, TMEM33, PCDH19, RBM27,
FAT4, USP45, ANKRD34B, VPS54, DENND1C, TLR1, RSPRY1, WDR26, ADAP2, STING1, ZBTB26, RASAL2, NPY2R, ZDHHC21, CRYBB1, ENPP6, CD38, SETX, TTBK2, LIMS1, HECTD1, PRDM11, RAB30, TNIK, DENND4A,
DR1, EBF1, NEXMIF, NCKAP1L, UNC13C, SLC12A2, ZNF836, NR1D2, UGDH, CAMSAP2, ZBTB7C, TPMT, ALDH1L2, TRIM2, POLK, ATP13A3, ATP11B, LIFR, HCRTR2, CARF, ELMOD2, KLHL34, CYP2J2, ADRA1A, KPNA4,
DOCK8, CAMTA1, FAM13C, SELPLG, CHML, CHD6, SCN1A, SP4, KLHL28, LYN, ERCC6L2, CHD7, LPCAT2, PARVA, DPY19L4, SLC25A40, NCAPH, SSR1, LILRA2, FSD1L, ZMYM2, IL6R, LYST, CEP192, YIPF6,
KLHL11, INTS6L, CNTNAP3C, SOS1, ZNF729, GJA1, FSTL5, CLASP2, CHUK, LIN7C, SORCS1, OSBPL8, NRIP1, NLRP3, GRIN2A, INPP4B, ERMN, TNR, ARHGAP45, ECM2, PANK1, TBXAS1, NECTIN3, PPP2R3A, CPEB2,
IL13RA1, RBMS3, GLS, CCSER2, DST, AMMECR1, ASH1L, BCHE, CDC27, FLVCR1, ANKHD1-EIF4EBP3, FUNDC1, PTPN4, CAST, HTR2C, ACSL6, CCDC158, TAF1L, ZNF267, RUNX1, CASR, PTPN18, MOSMO, MAP3K9, N4BP2,
TET2, ITGA6, PLXDC2, SESN3, ZPBP, ZKSCAN2, ATF2, TSPAN2, WWP1, HPGD, KLF7, ADNP, PTAFR, CYSLTR1, SFMBT1, ANK1, NXT2, MYBL1, KLHL24, PTAR1, PRRG4, LATS1, AQP4, MYLIP, FLI1,
PPIP5K2, SYT10, RBL1, CDKL5, PCNA, PLXNC1, NHSL1, PLXNA1, PANK3, VMA21, EPS15, NRXN1, ITGB2, C3AR1, CDK6, MARCHF7, MAGT1, PLD4, AHCY, TRIM56, MIPOL1, CCP110, CACNB4, MARCHF1, CNOT6L,
ZNF24, MEG3, SACS, ZNF595, ADCY7, EEA1, TENT4B, PRKY, OPRM1, TCF7L2, SLAMF8, LAPTM5, ZNF704, DICER1, MS4A6E, CNTN4, MIB1, SNX20, BMI1, SYNJ2BP, MTX3, HIF1A, MACF1, SHLD2, CCDC171,
PHIP, CEP350, OPCML, NDNF, PDIK1L, ZBTB6, ACVR2A, ZNF606, ADRB2, PARVG, LONRF3, USP34, CBFA2T3, MBTD1, LCP2, NCF2, NTNG1, GNGT2, TSC22D2, ZEB1, TNRC6B, ANO4, CACNA2D1, P2RY13, ZNF367,
ARID5B, BCL2A1, CCR6, ZNF488, THAP12, BMPR2, F13A1, OSBPL6, EXOC5, RAP2C, FGD6, PCM1, PCLO, COL25A1, MYO9A, APPL1, NCAPG2, VSTM2A, PDE11A, UNC5D, CD84, SHISA6, MIGA1, TIAL1, ATP8A2,
MTDH, ZNF605, DAB2, NCF1, CAPN3, PCDH11Y, GTF2A1, POU3F2, SLC26A11, LRRC75B, NCOA2, SCAF11, KATNAL1, SENP7, IL1A, NIPA1, PDE3B, SLPI, LYZ, LATS2, PCGF5, NIN, CSF3R, WNK1, SRSF12,
DIAPH2, CMTM6, MAP3K15, TRIM33, ABCA9, SLC35F1, PAK3, RGS22, STAB1, PAPPA, XPO4, NAALAD2, CSMD3, BIN2, LRP8, AFF4, CCNG1, CD180, FRMPD1

Gene set: Genes Down-Regulated In WT Treated With PLX3397 Vs Control GSE136158
Study: GSE136158
